Mononuclear Expression-Based Biomarkers Jia GSE79970 1
Homo sapiens, Enrichr library RNAseq Automatic GEO Signatures Human

Study: GSE79970
Set type: genes differentially expressed between conditions of a GEO RNA-seq study

Up-regulated or higher (250):
ABRA, AC004381.8, AC063976.7, ACOT11, ACSM3, ADGB, AKAP17A, AL034550.1, AMH, ANAPC2, ANKRD44, AP3B2, APOC1P1, ARMCX4, ATF5, ATP2A2, ATXN3, AURKAP1, BCKDHA, BMP2K, C10orf55, C2CD2, C4BPB, CCDC122, CCDC183,
CCDC50, CCL22, CDH20, CDH6, CDHR5, CELSR3, CEP170, CFAP97D1, CIITA, CLASRP, CLCN6, CLMN, CLN8, COL26A1, COL8A1, CRACR2B, CTB-75G16.1, CTC-281F24.5, CYP1A2, CYP2D8P, CYP4F11, CYP4F8, D2HGDH, DDX50P1, DELEC1,
DIPK2B, DISP2, DOT1L, DRD4, DUS3L, DYNC1LI2, DZIP1L, EFHC1, EIF5AL1, EMC3-AS1, EML1, ENGASE, ENTPD6, EPB41L2, ETF1P2, FABP7, FAM156A, FAM171B, FAM180B, FAM186B, FAM217A, FARP1, FBLN1, FBXO41, FBXW12,
FCHSD2, FERP1, FMO5, FP325331.1, FUBP3, GABBR1, GALNS, GDA, GFOD3P, GHRL, GLUD1P3, GNA12, GPM6A, GPR135, GRIN3B, GRIPAP1, GSG1L, HDIP1, HERC2P9, HIC2, HIF3A, HLA-DMB, HNF4A, HNRNPA2B1, HNRNPH1,
HPDL, HSPA4L, HTR7P1, IFT122, IGHVII-28-2, IGSF5, IL7, INO80B, IRF8, KCNA7, KCTD19, KCTD3, KHDRBS2, KHSRP, KLK4, KRT17P5, LCN15, LPAR3, LRAT, LRP2, LRP5L, LRRC37A3, LRRK1, MAFK, MAPK12,
MAPK8IP3, MIDEAS, MOV10L1, MPV17L, MRC1, MRNIP, MTCL2, MUC6, MXRA8, NADSYN1, NANOG, NBPF2P, NIPAL1, NIPAL2, NKIRAS1, NLRP1, NNAT, NOS2P3, NPPA, NRDE2, NUDT13, OCRL, PABPC1L, PAN2, PAPLN,
PASK, PBLD, PCDHB16, PDE11A, PFKFB2, PHACTR2P1, PKD1P6, PLEKHG2, PLEKHM1P1, PLSCR2, PNN, PPFIA1, PRDM15, PRRG3, PSMG4, PTPN20, PTPN3, RAB11FIP2, RABGGTB, RAD54L2, RASA4DP, RBM14-RBM4, RBM25, REPIN1, RGSL1,
RIMKLB, RNF222, ROBO1, RP1-130L23.1, RP11-1016B18.1, RP11-113C12.4, RP11-188C12.2, RP11-347C12.1, RP11-411B6.6, RP11-597D13.7, RP11-927P21.7, RP11-958N24.1, RP13-726E6.2, RP4-816N1.8, RPL32P1, RPS10P5, RPS21P4, RSKR, RTEL1-TNFRSF6B, RUNDC3B, SAG, SCML2, SFPQ, SFSWAP, SIGLEC22P,
SLC11A2, SLC35E3, SLC39A10, SLC39A4, SLC71A3P, SLIT3, SMAD6, SMG1P7, SOX5, SPATC1L, SPNS1, SPRY3, SREBF1, SRRM2, STX16-NPEPL1, STX17, SUN1, SV2B, TERB2, TET3, TEX35, THTPA, TIGD1, TLCD1, TMEM121,
TMEM131L, TNRC18P1, TPCN1, TRAF3, TRIM41, TRPS1, TSC1, TTLL9, URAHP, USP6NL, UVSSA, WASF1, WDR90, Z97634.3, ZBTB8B, ZC3H12C, ZNF280C, ZNF316, ZNF326, ZNF442, ZNF460, ZNF502, ZNF516, ZNF532, ZNF774

Down-regulated or lower (250):
AAR2, ABCA10, ABCA3, ABCA5, ABHD14A, AC079325.6, AC240274.1, ACOT13, AGPAT1, AL928654.7, ALKBH5, ANKRD13C-DT, AP2B1, APBB1IP, APOBEC3D, APOBEC3G, ARHGAP15, ARHGAP25, ARL2BP, ARMC10, ARMC7, ASB8, ATP1A3, B3GNT9, BTNL8,
BUD31, C1DP1, C1orf216, C6orf62, CABP5, CCDC92, CCL5, CCM2, CCNK, CCT6A3P, CD160, CD2, CDIP1, CH17-212P11.5, CLEC2L, CRADD, CRIP1, CST7, CTA-963H5.5, CTC-575D19.1, CTD-2331H12.5, CTD-2369P2.12, CTDNEP1, CUL3, CXCR1,
DALRD3, DCLRE1A, DCP1B, DDX11L16, DIAPH1, DNM3, DSTN, EDARADD, EFNA5, EGFL7, ELP3, ENPP5, EOMES, ERI1, F2R, FARSB, FDXR, FNBP1, FOLR3, FRMPD3, FTH1P22, FXYD5, GALM, GALNT8, GARS1,
GATA3, GNAO1, GNRH1, GOT2, GPN1, GPR27, GPR68, GZMA, GZMK, H1-2, H2BC8, HACD3, HBM, HCST, HENMT1, HMGN4, HSPA1L, IFFO2, IGLV3-12, IL2RG, ITGA1, ITGB7, ITM2A, ITPRIPL1, JAKMIP1,
JPT1, KANSL3, KCND3, KCTD2, KIAA2013, KIF3B, KIF3C, KIFAP3, KLRC1, KLRG1, KRTCAP2, LAG3, LL22NC03-24A12.9, LRFN2, LRRC70, LSM2, LTBP2, LYAR, LYRM1, MANEAL, MCM6, MFN2, MRPL10, MRPL13, MRPL49,
MTMR2, MTND4P12, MYL12B, NABP2, NCALD, NCKAP1, NCR3, NEBL, NEDD8-MDP1, NENF, NFATC3, NKG7, NOP10, NUDT5, OPTN, ORC3, PAFAH2, PAK6, PDE2A, PGAM2, PI3, PIGU, PIP4K2A, PIP4K2C, PLEKHF1,
PMS2P9, POLR1B, POMGNT2, PPDPF, PPIL1, PRAF2, PROK2, PSMD13, PTPN7, PVRIG, RAB29, RAB39B, RAB5B, RABGAP1L, RABIF, RAC2, RALBP1, RARB, RARG, RETREG3, RIPK1, RNF167, RNF4, RNPEPL1, RP11-111K18.1,
RP11-277P12.6, RP11-466H18.1, RP11-550F7.1, RP11-777B9.5, RP11-79D8.2, RP4-583P15.14, RPA3, RPL7L1, RRAGA, RRP36, RTL6, SAMD3, SDF2, SDHAF2, SELPLG, SEPTIN11, SF3A1, SH2D1A, SIGLEC17P, SKAP1, SLC10A3, SMAD7, SMARCAL1, SNAI3, SPRYD3,
SRPK1, ST8SIA6, STK38, STX1A, SYT11, SYTL2, TADA3, TDP2, THAP12, THYN1, TKTL1, TMEM140, TMEM203, TMEM222, TMEM81, TMX2, TPRG1, TPRG1L, TRBV24-1, TRBV5-5, TRDC, TRDV1, TRDV3, TRGC1, TRGC2,
TRGV2, TRGV8, TRIP4, TSPAN2, UBL4A, UFSP2, UGP2, UTS2, VDAC3, VMA22, XCL2, XXCOS-LUCA11.5, YTHDF2, YWHAQ, ZBTB2, ZBTB38, ZBTB49, ZC3HC1, ZCCHC17, ZER1, ZFP1, ZFP69, ZNF365, ZNF410, ZNF766
